Organism: Homo sapiens
Source: Enrichr library LINCS L1000 Chem Pert
Set type: genes differentially expressed after treatment with a drug or compound
Resource: https://clue.io/

Up-regulated or higher (61):
- AAK1 (AP2 associated kinase 1)
- ACSBG1 (acyl-CoA synthetase bubblegum family member 1)
- ADAMTS7 (ADAM metallopeptidase with thrombospondin type 1 motif 7)
- ALPK1 (alpha kinase 1)
- AMDHD2 (amidohydrolase domain containing 2)
- ANGPTL2 (angiopoietin like 2)
- ANXA2P1 (annexin A2 pseudogene 1)
- ANXA2P2 (annexin A2 pseudogene 2)
- ATG9A (autophagy related 9A)
- ATP2A3 (ATPase sarcoplasmic/endoplasmic reticulum Ca2+ transporting 3)
- ATP2B1 (ATPase plasma membrane Ca2+ transporting 1)
- BCLAF1 (BCL2 associated transcription factor 1)
- BTBD3 (BTB domain containing 3)
- CA4 (carbonic anhydrase 4)
- CACNA1D (calcium voltage-gated channel subunit alpha1 D)
- CALD1 (caldesmon 1)
- CALU (calumenin)
- CCDC81 (coiled-coil domain containing 81)
- CDC45 (cell division cycle 45)
- CEP72 (centrosomal protein 72)
- CETN1 (centrin 1)
- CLCN7 (Cl-/H+ antiporter 7)
- CLOCK (clock circadian regulator)
- CORT (cortistatin)
- CYLD (CYLD lysine 63 deubiquitinase)
- DDX31 (DEAD-box helicase 31)
- DMTF1 (cyclin D binding myb like transcription factor 1)
- DNAH17 (dynein axonemal heavy chain 17)
- FBXL12 (F-box and leucine rich repeat protein 12)
- GAPDH (glyceraldehyde-3-phosphate dehydrogenase)
- GOLGA2 (golgin A2)
- GRM4 (glutamate metabotropic receptor 4)
- HDAC6 (histone deacetylase 6)
- HUNK (hormonally up-regulated Neu-associated kinase)
- HUS1 (HUS1 checkpoint clamp component)
- IL15 (interleukin 15)
- IL17RC (interleukin 17 receptor C)
- IL6ST (interleukin 6 cytokine family signal transducer)
- INHBE (inhibin subunit beta E)
- IQCH (IQ motif containing H)
- ITGB3BP (integrin subunit beta 3 binding protein)
- KLHL20 (kelch like family member 20)
- KRAS (KRas proto-oncogene, GTPase)
- LAP3 (leucine aminopeptidase 3)
- MNAT1 (MNAT1 component of CDK activating kinase)
- NOS3 (nitric oxide synthase 3)
- NOX4 (NADPH oxidase 4)
- NPAS2 (neuronal PAS domain protein 2)
- NR0B2 (nuclear receptor subfamily 0 group B member 2)
- REEP5 (receptor accessory protein 5)
- REG1CP (regenerating family member 1 gamma, pseudogene)
- RENBP (renin binding protein)
- RGS10 (regulator of G protein signaling 10)
- RRN3 (RNA polymerase I transcription factor RRN3)
- TAF6 (TATA-box binding protein associated factor 6)
- TAX1BP1 (Tax1 binding protein 1)
- TBC1D1 (TBC1 domain family member 1)
- TCERG1 (transcription elongation regulator 1)
- TM4SF1 (transmembrane 4 L six family member 1)
- UTP14A (UTP14A small subunit processome component)
- ZNF148 (zinc finger protein 148)

Down-regulated or lower (43):
AAGAB ACTL7A ADSL AHNAK ATXN7L1 BBS9 BCR C19orf53 CD320 CD40 CHD3 CMPK1 CNTNAP1 COPB2 CPNE3 CYP3A43 DAXX ELK4 FKBP1A FOXG1 GH1 GLO1 HOXA11 IARS2 ID2
IFRD2 IGF2BP2 MMP1 NGRN NPEPL1 NR3C1 NR3C2 PAK6 PCM1 PLXND1 PPP2R3C PRKCQ REEP4 RPA1 RREB1 SOX11 YWHAE ZNF443

Gene set: CPC006 DV90 6H-bjm-ctd2-9-10.0
